Organism: Homo sapiens
Source: Harmonizome dataset Carcinogenome Chemical Perturbation Carcinogenicity Signatures
Set type: small molecule perturbation
Association: gene-small molecule perturbation associations by differential expression of gene following small molecule perturbation
Measurement: gene expression by L1000 assay

Increased expression (29):
- CNRIP1 (cannabinoid receptor interacting protein 1)
- CCDC92 (coiled-coil domain containing 92)
- CXCL2 (C-X-C motif chemokine ligand 2)
- SNAP25 (synaptosome associated protein 25)
- CXCR4 (C-X-C motif chemokine receptor 4)
- FZD7 (frizzled class receptor 7)
- FGFR4 (fibroblast growth factor receptor 4)
- BACE2 (beta-secretase 2)
- CCNF (cyclin F)
- GRB10 (growth factor receptor bound protein 10)
- TCTN1 (tectonic family member 1)
- SLC25A14 (solute carrier family 25 member 14)
- ADAT1 (adenosine deaminase tRNA specific 1)
- IGHMBP2 (immunoglobulin mu DNA binding protein 2)
- DSN1 (DSN1 component of MIS12 kinetochore complex)
- SP3 (Sp3 transcription factor)
- PROS1 (protein S)
- GMPS (guanosine monophosphate synthase)
- BRINP2 (BMP/retinoic acid inducible neural specific 2)
- CPAP (centrosome assembly and centriole elongation protein)
- CACNB2 (calcium voltage-gated channel auxiliary subunit beta 2)
- RPH3A (rabphilin 3A)
- PPP4R3B (protein phosphatase 4 regulatory subunit 3B)
- PALS2 (protein associated with LIN7 2, MAGUK p55 family member)
- NSG2 (neuronal vesicle trafficking associated 2)
- TTI1 (TELO2 interacting protein 1)
- PPP1CA (protein phosphatase 1 catalytic subunit alpha)
- MLC1 (modulator of VRAC current 1)
- DDX6 (DEAD-box helicase 6)

Decreased expression (33):
- ITGAE (integrin subunit alpha E)
- SGK1 (serum/glucocorticoid regulated kinase 1)
- LAP3 (leucine aminopeptidase 3)
- P2RX5 (purinergic receptor P2X 5)
- CD44 (CD44 molecule (IN blood group))
- GDF15 (growth differentiation factor 15)
- SNCA (synuclein alpha)
- IRF8 (interferon regulatory factor 8)
- MSN (moesin)
- ANXA2 (annexin A2)
- S100A4 (S100 calcium binding protein A4)
- MYCBP (MYC binding protein)
- CIAPIN1 (cytokine induced apoptosis inhibitor 1)
- XPO7 (exportin 7)
- DDX60 (DExD/H-box helicase 60)
- SLC37A1 (solute carrier family 37 member 1)
- CCR5 (C-C motif chemokine receptor 5)
- CCR2 (C-C motif chemokine receptor 2)
- GZMB (granzyme B)
- ETS1 (ETS proto-oncogene 1, transcription factor)
- APOL3 (apolipoprotein L3)
- RMDN3 (regulator of microtubule dynamics 3)
- GBP1 (guanylate binding protein 1)
- SNX7 (sorting nexin 7)
- SELENBP1 (selenium binding protein 1)
- DSE (dermatan sulfate epimerase)
- IFRD2 (interferon related developmental regulator 2)
- FBN1 (fibrillin 1)
- SLAMF7 (SLAM family member 7)
- SLC25A20 (solute carrier family 25 member 20)
- LPXN (leupaxin)
- DGKA (diacylglycerol kinase alpha)
- CXCL9 (C-X-C motif chemokine ligand 9)

Gene list: CRCGN017_MCF10A.WT.HP_24H:I12
promethazine 11.2 um perturbation at 24 h in MCF10A.WT.HP (Carcinogenome)
